# LJP006 MCF10A 3H-BI-2536-3.33

Organism: Homo sapiens
Source: Enrichr library LINCS L1000 Chem Pert
Set type: genes differentially expressed after treatment with a drug or compound
Resource: https://clue.io/

Up-regulated or higher (83):
- HS2ST1 (heparan sulfate 2-O-sulfotransferase 1)
- TFPI (tissue factor pathway inhibitor)
- GPNMB (glycoprotein nmb)
- SLC12A2 (solute carrier family 12 member 2)
- INSIG1 (insulin induced gene 1)
- GEM (GTP binding protein overexpressed in skeletal muscle)
- HLA-DQA1 (major histocompatibility complex, class II, DQ alpha 1)
- IDI1 (isopentenyl-diphosphate delta isomerase 1)
- GPX3 (glutathione peroxidase 3)
- KCTD5 (potassium channel tetramerization domain containing 5)
- NEBL (nebulette)
- HPGD (15-hydroxyprostaglandin dehydrogenase)
- DNAJB1 (DnaJ heat shock protein family (Hsp40) member B1)
- CDKN1A (cyclin dependent kinase inhibitor 1A)
- PROM1 (prominin 1)
- RUBCNL (rubicon like autophagy enhancer)
- NEAT1 (nuclear paraspeckle assembly transcript 1)
- NQO1 (NAD(P)H quinone dehydrogenase 1)
- ZFP36 (ZFP36 zinc finger CCCH-type)
- NR4A1 (nuclear receptor subfamily 4 group A member 1)
- FOSB (FosB proto-oncogene, AP-1 transcription factor subunit)
- SLC19A2 (solute carrier family 19 member 2)
- JUNB (JunB proto-oncogene, AP-1 transcription factor subunit)
- NPR3 (natriuretic peptide receptor 3)
- CEMIP2 (cell migration inducing hyaluronidase 2)
- TUBB6 (tubulin beta 6 class V)
- IER3 (immediate early response 3)
- CCN1 (cellular communication network factor 1)
- AKAP8L (A-kinase anchoring protein 8 like)
- MGP (matrix Gla protein)
- HEXIM1 (HEXIM P-TEFb complex subunit 1)
- TAGLN (transgelin)
- ALDOC (aldolase, fructose-bisphosphate C)
- TM7SF2 (transmembrane 7 superfamily member 2)
- SIK1 (salt inducible kinase 1)
- ASCL1 (achaete-scute family bHLH transcription factor 1)
- JUND (JunD proto-oncogene, AP-1 transcription factor subunit)
- GSN (gelsolin)
- SKAP2 (src kinase associated phosphoprotein 2)
- TSPAN13 (tetraspanin 13)
- ANKRD10 (ankyrin repeat domain 10)
- CHGB (chromogranin B)
- CCN2 (cellular communication network factor 2)
- SCD (stearoyl-CoA desaturase)
- APOD (apolipoprotein D)
- NR4A3 (nuclear receptor subfamily 4 group A member 3)
- PMAIP1 (phorbol-12-myristate-13-acetate-induced protein 1)
- TIMP3 (TIMP metallopeptidase inhibitor 3)
- GADD45B (growth arrest and DNA damage inducible beta)
- IL6ST (interleukin 6 cytokine family signal transducer)
- SULF1 (sulfatase 1)
- DCN (decorin)
- FABP7 (fatty acid binding protein 7)
- C4BPA (complement component 4 binding protein alpha)
- PCK2 (phosphoenolpyruvate carboxykinase 2, mitochondrial)
- NPTN (neuroplastin)
- ATF3 (activating transcription factor 3)
- TRIM24 (tripartite motif containing 24)
- UGDH (UDP-glucose 6-dehydrogenase)
- EGR3 (early growth response 3)
- TIMP1 (TIMP metallopeptidase inhibitor 1)
- CEACAM5 (CEA cell adhesion molecule 5)
- STXBP1 (syntaxin binding protein 1)
- HSPA6 (heat shock protein family A (Hsp70) member 6)
- EDNRB (endothelin receptor type B)
- SERPINA3 (serpin family A member 3)
- NUPR1 (nuclear protein 1, transcriptional regulator)
- KIF2C (kinesin family member 2C)
- ITPR1 (inositol 1,4,5-trisphosphate receptor type 1)
- A2M (alpha-2-macroglobulin)
- LGMN (legumain)
- LUM (lumican)
- SDC2 (syndecan 2)
- HSPA8 (heat shock protein family A (Hsp70) member 8)
- PHYH (phytanoyl-CoA 2-hydroxylase)
- EGR1 (early growth response 1)
- ATP1B1 (ATPase Na+/K+ transporting subunit beta 1)
- TOB1 (transducer of ERBB2, 1)
- CPM (carboxypeptidase M)
- H2BC12L (H2B clustered histone 12 like)
- H2BC12 (H2B clustered histone 12)
- AGR2 (anterior gradient 2, protein disulphide isomerase family member)
- UCP2 (uncoupling protein 2)

Down-regulated or lower (66):
ADRB2 AMOTL2 AZU1 B4GALT5 CAP2 CDCA4 CKAP4 CLC COL4A5 CST7 CTSG CX3CR1 DKK1 EFS EGFR ELANE EREG EXT1 F2RL1 FBN2 HBB HDDC2 HMGA2 HOMER3 HOPX
HOXA10 IGF2BP3 IL1B ITGB1BP1 JADE2 KCNK1 KEAP1 KIF14 KRT13 LOX LPAR1 MECOM MEST MS4A3 MYC PERP PLAC8 PSRC1 PTGES PXDN RAB11FIP2 RDX RGCC RNASE2 RNASE3
S100A12 S100A7 S100A8 S100A9 SDC1 SERPINB2 SMAD3 SNRPE SUV39H1 TARP TFAP2A THBS1 TOR1A TRIB3 XPO7 ZHX2
